Gene list: Plasticizers Bisphenol Af Herbicide GSE87701 4
Species: Homo sapiens
Database: Enrichr library RNAseq Automatic GEO Signatures Human
Study: GSE87701
Set type: genes differentially expressed between conditions of a GEO RNA-seq study

Up-regulated or higher (250):
ABCE1, ABHD2, ACACB, ACRV1, ADAM2, ADAMTS9, ADCY1, AGPAT5, AGR2, AGR3, AHSA1, AKIP1, AL121578.5, ALG10, AMMECR1, AMZ1, ANAPC7, ANP32E, ARF6, ARHGAP11A, ARHGAP24, ARID2, ARL3, ART4, ASCL1,
ATAD2, ATRNL1, B3GALNT1, BLM, BRCA1, BRCA2, BRIP1, C1orf146, C2orf69, C5AR2, C6orf141, CA8, CALCR, CAND1, CCDC14, CCDC144NL, CCNA2, CCNE2, CCT2, CD44, CDCA7, CDK1, CELSR2, CENPI, CEP128,
CHML, CIP2A, COQ3, CSE1L, CT62, CTSD, CXCL14, DARS2, DCLRE1B, DDAH1, DDIAS, DDX10, DDX21, DEPDC1, DEPTOR, DHX33, DNA2, DPYSL2, DSCAM, DSCC1, E2F7, ELF1, ELOVL2, ELP2, EMC3-AS1,
ENDOD1, ERLIN1, EXO1, FANCB, FANCL, FARSB, FBXO5, FEN1, FKBP4, FMN1, FREM2, GART, GAS2L3, GFRA1, GGA2, GINS1, GLA, GLO1, GMNN, GPER1, GPR146, GREB1, GRIK3, H2AC4, H2AP,
H2AZ1, H2BC14, H2BC8, H3C8, HACD2, HEY2, HIF1A, HPRT1, HSP90B1, ITPRID2, JAK2, KIF14, KIF18A, KLK11, KNTC1, KREMEN2, KRT13, LAMA3, LDHA, LDLRAD3, LGALS1, LHX4, LMBR1, LONRF2, LRIG1,
LRP8, LRR1, LRRFIP2, MACF1, MAD2L1, MAPT, MCEE, MCM10, MGAT5, MND1, MOCOS, MRTO4, MSH6, MSMB, MTCO1P11, MTHFD1, MYB, MYBL1, NAT10, NCOA4, NDC1, NEMP1, NFATC2, NMD3, NME1,
NOP58, NPY1R, NR5A2, NXPH3, OLFM1, PAICS, PARP1, PBK, PCDH19, PCMT1, PCP4, PDCD11, PDZK1, PGR, PIK3R1, PIP4K2A, PKIB, PODNL1, PODXL, POLA1, POLA2, POLR3GL, PPP2R5A, PUS7, RAB30,
RAB31, RABEP1, RAMP3, RAPGEFL1, RBBP8, RBL1, RERG, RET, RFC4, RLN2, RNF32, RP11-166N6.3, RP11-436M15.1, RP11-570L14.1, RP11-755J8.1, RRM1, RRM2, SAXO6, SCML2, SDK2, SEH1L, SERPINA1, SF3B3, SFXN2, SGK3,
SGO2, SHCBP1, SKA3, SLC25A24, SLC25A24P2, SLC26A2, SLC39A6, SLC39A8, SLC4A10, SMC4, SMS, SNRNP40, SNRPE, SNRPF, SOX3, SRPX2, SRSF1, STC1, STC2, STK26, SUV39H2, SYTL4, SYTL5, TET2, TFDP1,
TFF1, TGIF2, THSD4, TIAM1, TIFA, TIPARP, TMED8, TMEM120B, TMEM164, TMEM26, TOPBP1, TPD52L1, TRAF3IP2, TTK, UGT2B15, UNG, WBP11, WDR33, XK, YBX1, ZNF257, ZNF724, ZNF850, ZRANB3, ZWILCH

Down-regulated or lower (250):
SEMA5A, SLC22A23, LYNX1, PLEKHM3, DEPP1, BAMBI, SH3BP4, TMEM45B, DNAH10, PLXNB1, BCAM, AHR, KRT86, SFT2D3, SLC4A8, SHFL, GRB7, MSX2, DTX4, KIAA0513, GABBR2, CDYL2, FBXO32, RHBDF1, PLEKHM1P1,
CRYBG2, PITPNM2, IFFO2, MME, ALS2CL, UPK3A, APP, RCAN1, CYP26A1, CHRD, IQCN, HES1, BAK1, ADAM10, KRT89P, CAST, ZDHHC7, ACAA2, FAM107B, IKZF2, KRT81, FGD3, SLC5A6, LIPH, MVB12B,
PRSS8, LTBP1, SLIT1, ANKS6, UPK3B, CTNND2, GALNT10, IL1R1, ALDH3B1, TCP11L2, ACADVL, GATA2, TNFAIP2, SPINT1, CD24, GAA, EFNA1, ALPK3, APOD, SPIRE2, PIK3IP1, CACNA1H, WWC3, HELZ2, MGLL,
CLSTN1, GPAT2, MYH14, LIMA1, VSIR, UNC13D, ERBB2, ALDH1A3, CDH5, MYO1E, SCCPDH, SLC31A2, BICDL2, SAT1, CDKL5, TLE1, RAB27B, NEDD4L, TACSTD2, TOM1L2, PTPRJ, CLIP4, FER1L4, CCSER1, EPHA2,
CHST11, MCRIP1, TGFBI, CBX6, SORL1, MARCKS, LMO7, DOCK5, FZD5, BATF, WIPI2, ANKRD35, RASSF2, PBX1, EFHD1, DRAM1, SPTBN1, UBTD1, DGKD, NTN4, ZACN, LRRN1, TSPAN14, NRP1, HCAR2,
LHFPL2, PSCA, EPAS1, ARL4C, CALCOCO1, OBSL1, SYNPO, MTUS1, ZNF704, MPZL2, PTPRVP, MISP, IRF6, SLC44A2, KRT83, RP11-358L22.2, RHOBTB2, GUSB, CLEC3A, CRISPLD2, CRABP2, RAB20, NECTIN4, SLC9A1, INSR,
RNF224, ANO6, IQSEC2, RAP1GAP2, WNT7B, MYL12A, PRRT4, TRIM24, CNIH2, CRIP1P3, CTRB1, MAB21L4, APPL2, DOCK8, RNF207, GSTM3, PAQR7, MAOA, GATA6, ACOX3, PCDH1, MYL12B, RIMBP3C, AHRR, TBX4,
INAVA, INPP4A, IRF1, NEDD9, PDLIM1, ADAM9, PLXNB2, B4GALT1, APOBEC3B, CTRB2, DENND11, KLF5, S1PR3, APOBEC3F, ARHGEF37, PRICKLE2, CAB39, PPARG, GRHL3, KLC2, KIF28P, TUFT1, CAMK2N1, ADARB1, PPL,
CHKA, CCDC159, BTG2, MAPK8IP3, IL4R, MUC3A, VGLL1, RAPGEF1, FAM20C, EGLN3, CLIP1, TMPRSS2, UPK2, USP53, BDKRB2, HPS3, ESYT2, PHLDA3, TLE2, SALL4, CCR7, CD47, PACS1, PGAP6, VTCN1,
RP13-104F24.1, FAM171B, CP, LRP11, GCOM1, LRRN2, GPNMB, GABARAPL1, DHRS3, TAX1BP3, CAPN5, CAMK2G, FAM174B, ERP27, BCAS3, EPS8L2, ALCAM, SLC9A7, MAFK, CTSL, FBXL18, PRICKLE4, NFRKB, RAB15, GRM4
